Gene set: Guanethidine-132 mg/kg in CMC-Rat-Heart-5d
Species: Rattus norvegicus
Database: Enrichr library DrugMatrix
Set type: genes differentially expressed in rat or human cells and tissues after a compound
Resource: https://ntp.niehs.nih.gov/drugmatrix/

Up-regulated or higher (315):
Acadvl Acat1 Acot13 Acss2 Adora3 Adsl Auh Alas1 Aldh6a1 Alkbh3 Anapc5 Ankrd46 Ap2m1 Arid2 Arl6ip5 Arl8b Asb8 Asic3 Atp1b1 Atp5f1a Atp5f1c Atp5f1d Atp5mc2 Atp5pb Atp6v1f
Bag1 Bag3 Bckdhb Bfar Bhlhe41 Bola3 Bpnt1 C1h11orf58 C1qbp C7h8orf82 Cabcoco1 Casq2 Cav1 Cav3 Ccng1 Cct2 Cd1d1 Cd74 Cdip1 Chchd3 Chpt1 Cisd3 Clic5 Cmbl Coa5
Cops2 Coq3 Cox18 Cox5a Cox7b Cox8b Cpt2 Crat Cs Cxcl11 Dcn Ddit4l Decr1 Derl1 Dgat2 Dhrs7c Dlat Dnpep Dstn Dusp3 Dync1li2 Dynlt3 Eci3 Edf1 Eif2s2
Eif3g Eif3h Esd Etfb Fabp4 Fahd2a Fam120a Fam162a Fam76a Fbxw5 Fech Fh Fitm1 Fitm2 Fmc1 Gabarap Gbe1 Gclm Glul Gmpr Gpcpd1 Gspt1 Gstp1 Hadh Hadhb
Hdip1 Herpud1 Hfe Hltf Hmbs Hmgb1 Hsbp1 Hspb7 Idh3a Idh3g Ifngr1 Inpp5a Irak1 Itgb1 Itgb1bp1 Ivns1abp Jam2 Kars1 Kdelr1 Kgd4 Lamtor1 Lamtor2 Lcp1 Ldaf1 Ldhal1
Ldhb Lgals1 LOC100910558 LOC364802 Lrpprc Ltap1 Luc7l2 Lypla1 Mal2 Mcee Mdh1 Mdh2 Memo1 Mfn1 Mgp Mif Mlip Mmp14 Mrpl10 Mrpl18 Mrpl27 Mrpl3 Mrpl30 Mrpl4 Mrpl41
Mrpl42 Mrpl45 Mrps14 Mrps18a Mrps23 Mrps28 Mrps30 Mrps35 Mrps5 Mrps7 Mrps9 Mtch2 Mtmr2 Mtx2 Mybpc3 Myl3 Mylk3 Ndfip1 Ndufa10l1 Ndufa3 Ndufaf3 Ndufb11 Ndufb5 Ndufb7 Ndufb8
Ndufs2 Ndufs6 Ndufs7 Ndufv2 Nek7 Nexn Nfe2l2 Ngdn Nisch Nme2 Nnt Nop10 Nptn Nr1d2 Nudt4 Ogt Ola1 Pabir1 Pacc1 Pcbp1 Pcca Pde4dip Pdk1 Pdk2 Pdp1
Penk Pfdn2 Pgm2 Phb2 Phospho1 Pik3ip1 Pitpnb Plaat3 Plin3 Pln Plpp7 Pmpca Pnpla2 Pole4 Polr2f Ppfibp1 Ppp1cb Prdx1 Prdx2 Prepl Prkar1a Psma5 Psmb4 Psmd11 Ptcd3
Ptpn3 Pts Qki Rab21 Rab5if Rack1 Ran Rangrf Rapgef5 Rbis Rcan2 RGD1561181 RGD1564906 RGD1565889 Rmdn1 Rpl23 Rpl29 Rpl32 Rpl35a Rps10 Rps11 Rps17 Rps20 Rps3a Rps5
Rps7-ps20 Rpsa Rsl1d1 RT1-DMb Samm50 Scn1b Scp2 Scrn2 Sdcbp Sdhb Sdhd Sec11c Septin2 Serf2 Sesn1 Sfr1 Sgcb Slc16a1 Slc25a20 Slc25a3 Slc25a30 Slc4a1ap Smyd2 Sod2 Spop
Stau2 Stn1 Suclg1 Sypl1 Tcea3 Tceal8 Tfrc Tgoln2 Timm10 Timm17a Timm23 Timm44 Tmed2 Tmem126a Tmod1 Tomm20 Tpm1 Tpt1 Trak1 Trak2 Trim63 Tsen34 Tspan12 Tubb4b Uba3
Ugp2 Unc119 Uqcc1 Uqcrh Usp14 Usp28 Vdac3 Vim Wdr77 Wdr83os Wsb2 Ybx1 Ywhae Ywhah Zc3h15-ps3

Down-regulated or lower (284):
Dot1l Smad5 Jun Notch1 Bzw2 Btf3 Hspb6 Stat3 Enc1 Eln Esam Htra1 Alas2 Golga7 Dpp7 Acads Btg2 Fhl2 Rock2 Bmal1 Rps8 Nedd8 Ube2b Col4a1 Cggbp1
Cox7a2l Sorbs2 Aoc3 Emc6 Cdc42 Mgat3 Slc12a7 Gnb1 Pecr Sf3b2 Hprt1 Rpl6 Calm3 Kank1 Hrg Fos Ddi2 Sh3bgr Csde1 Postn Larp4b Ppp2ca Rxrg Xirp1 Ypel3
Napa Lmod2 Fhl1 Myh11 Sorbs1 Sparcl1 Gpc1 Tnni3k Txn1 Tpm4 Dab2ip Pcsk6 Txnip Tjp1 Btbd1 Pdk4 Hspa5 Plpp3 Htra3 Hrc Trim72 Ppp1r3c Tagln Tspan3 Fth1
Pkp2 Icam2 Atf3 Ppp1r18 Mfap5 Pdia3 Ccdc80 Gda Tcp1 Ltbp4 Miga2 Mypn Nrep Dlc1 Apoe Rhoa Selenof Zfp36l1 Ddx27 Dsp Kmt2b Agrn Dynll1 Dst Copb2
Selenop Glod5 Isyna1 Fbln5 Tle5 Araf Cidea Id3 Kcnk3 Akr1a1 Scn7a Uxt Tpm2 Ldha Rhoc Kcnt1 Rpl39 Psmd13 LOC120101643 Srsf5 Hand1 Tns1 Hip1r Tcp11l2 Tmem14c
Adam15 Ccn2 Tmem256 Mpnd Adprhl1 Maf1 St3gal6 Raly Abi3bp Srsf11 Fblim1 Mfn2 Gadd45a Popdc2 Tmem38a Stmn1 Swi5 Lzts2 Ucp2 Triobp Ldb3 Slc25a4 Mxd4 Plat Baiap2
Igfbp5 Poll Os9 Ciapin1 Bsg Psmb3 Jup Col6a3 Tmpo Mef2a Abra Cavin2 Col4a5 Ccdc47 Ccni Col6a1 Rps6 Tgm2 Pklr Col5a3 Prph Vegfa Sptbn1 Cops9 Pkdcc
Anp32e Cbfb Yipf5 LOC690109 Pnrc1 Amhr2 Pde4b LOC685548 Efr3a Ece1 Arhgap21 Ahdc1 Sec11a Tpd52l1 St3gal5 Golga4 Irf9 Col14a1 Dram2 Mfge8 Chst10 Wbp1l Cpd Cavin1 Gsta2
Gja1 Eif2b4 Sub1 Clic2 Cd36 Anxa2 Ptp4a3 Akt2 Clpx Sparc Sln Cebpd Armcx3 Acta1 Coq10a Acadl Ibsp Tnfrsf12a Psmb7 Cox10 Mims1 Plaa Cisd1 Mrpl28 Atp5mc1
Med25 Rrad Pacsin2 Igfbp6 Rhot1 Cdkn1a Trim2 Git1 Pxmp4 Psma1 Smurf2 Hmga2 Hspa8 Alpk3 Pdlim3 Cdk19 Usp5 Fgl2 Col5a1 Rtl8a G0s2 Ctbp1 Alad Atp5mc3 Tagln2
Prp2 Ehd2 Tprg1l Klf4 Ddx6 Grpel1 Acta2 Igfbp3 Depp1 Tppp3 Tacr1 Copa Atp5mf Obscn Myadm Tgfb3 Lamp1 Nfib Cavin3 Pgk1 Tcf4 Zeb1 Doc2g Dennd5a Gpx3
Me3 Shank3 RT1-Da Acaa2 Cycs Lmcd1 Adamts1 Palm2akap2 Sert1
